Organism: Homo sapiens
Source: Harmonizome dataset Carcinogenome Chemical Perturbation Carcinogenicity Signatures
Set type: small molecule perturbation
Association: gene-small molecule perturbation associations by differential expression of gene following small molecule perturbation
Measurement: gene expression by L1000 assay

Increased expression (10):
- SCRN1 (secernin 1)
- ABHD6 (abhydrolase domain containing 6, acylglycerol lipase)
- ZNF589 (zinc finger protein 589)
- EPHB2 (EPH receptor B2)
- ANO10 (anoctamin 10)
- MINDY1 (MINDY lysine 48 deubiquitinase 1)
- DNMT3A (DNA methyltransferase 3 alpha)
- CRELD2 (CRELD disulfide isomerase 2)
- CUX2 (cut like homeobox 2)
- DNASE1L3 (deoxyribonuclease 1L3)

Decreased expression (9):
- PROM1 (prominin 1)
- MT1X (metallothionein 1X)
- TNFRSF21 (TNF receptor superfamily member 21)
- TUBB6 (tubulin beta 6 class V)
- FASTKD5 (FASTK mitochondrial RNA regulator 5)
- RHOB (ras homolog family member B)
- TM9SF3 (transmembrane 9 superfamily member 3)
- LAP3 (leucine aminopeptidase 3)
- S100P (S100 calcium binding protein P)

Gene set: CRCGN015_HEPG2_48H:N24
phenylephrine 11.31 um perturbation at 48 h in HEPG2 (Carcinogenome)
